OTUD4
Homo sapiens, CM4AI KOLF21J CRISPRi Gene Perturbation Atlas, Harmonizome

Up-regulated genes (273):
TACR1, RSPO3, ZAR1, FGR, DCAF12L1, FUT6, KISS1, UNC13C, ST6GALNAC1, FRK, VSX2, RUNX2, TMPRSS12, RS1, LCT, MPP4, ANKEF1, ALX4, POU6F2, TBX3, OR52N1, ICAM2, A3GALT2, GOLGA6L4, SLFN14,
SYNGR4, CCDC77, GDF6, TCF21, BANP, UCP3, KLHL18, SPRR2A, MUC5AC, ZP1, RNF144A, AVPR1A, NR5A1, GPD1, HPGD, ITGB3, PTH1R, SNRPA, INHBC, CXorf58, TP53INP2, BCS1L, DCLRE1B, FZD8, INSYN2A,
LRRC31, SCN10A, PPM1L, GJB5, LYLDT1, FJX1, THEM5, ZNF18, KCNJ10, SMIM32, UBE2NL, CTAG2, DUSP8, TREM2, MYRF, SPATA31E1, CHIT1, BEND2, TLR8, SPDYC, SPINT4, LMX1B, TMEM131L, NECTIN3, TRIM52,
RAPGEF1, LRIT3, SIX3, PAWR, IL31RA, WFDC6, ZPR1, SEMA6A, HAVCR1, MYOC, DHRS9, C9orf50, CFHR3, MYOM3, SHD, KLK7, ANKRD36B, CAPN6, ABCC12, ANO4, CXCR5, NTRK2, PPP1R2B, OXGR1, IGFL3,
GARIN1A, CHI3L1, BSND, NUTM2F, LIN37, GPBAR1, CAGE1, NANOS2, MOBP, SPINK6, ITIH2, TIGD7, CELA3B, PCDHGA12, ZNF648, WFDC8, FBXW10B, SHOX2, CNTN5, ALDH3A1, KDM2A, USH1G, NPPA, COX7B2, SRFBP1,
COX6A2, KLHL10, GRAP, SLC1A5, OSCP1, RASSF8, RTL5, GLS, C2orf78, NCKAP1L, MIA3, KCNA1, SYSRN, CDKL1, GJB3, RRN3, SHC4, TYR, IFIT2, TCP11, DLK1, FAM53B, GRID2, RFX6, DGLUCY,
ACAP3, CLCA4, KLHL30, ALLC, SIGLECL1, SLC12A3, PCDHA5, DIPK1B, EMCN, PLA2G15, NLRP9, ACVRL1, UGT2B17, PEX5L, FBXO40, TP63, TEX12, IL9R, GOLGA6B, SMARCC2, MS4A4A, SRPK3, C1orf87, PALMD, LY86,
ADH1A, BEND4, MAML3, OTUD6B, SLC38A2, SOST, OIT3, HNRNPL, OR7C1, BSX, MCMBP, FAM13A, IL5RA, GPR151, NAV1, TRPA1, SELL, MR1, SERPINI2, C5orf46, NLRX1, ABRA, FFAR4, ZNF660-ZNF197, TBPL2,
TMEM235, OPN5, C8B, FABP9, OR10A3, IZUMO4, CHN2, KLK15, DGKB, ITGA10, EIF3H, AASS, VAPB, KLHL33, FRMPD1, DDX53, HSD17B3, ALCAM, GPRC5A, KRT15, SKIL, PGC, PRB1, TLCD3B, ZFYVE27,
JAML, TTC16, ATP13A4, C20orf144, RAD1, ATOH8, DLK2, IL1A, CRHBP, HPCAL4, OR2A25, WDR13, GPR17, OR52E4, PRR29, ASIC3, BCKDHA, DYTN, TIGIT, FCAR, TTC21B, RBPMS, STAT4, GABRA3, MEPE,
FBXL22, PTPN20, DMAP1, ITPR2, ATG16L1, FAM177B, NRIP1, PTGER3, AMMECR1, UTP15, MAGOH, DRC5, GLT6D1, GFI1B, PRSS38, MC5R, PPP1R14C, ENPP1, VAV1, PGLYRP1, MTG2, TLR7, OPHN1
